Set: Doxorubicin (hydrochloride)_HepG2/C3A
Species: Homo sapiens
Database: Harmonizome dataset Tahoe Therapeutics Tahoe 100M Perturbation Atlas
Description: Doxorubicin (hydrochloride) perturbation in HepG2/C3A cell line (Tahoe Therapeutics)
Set type: drug perturbation
Association: gene-drug perturbation associations by differential expression of gene following drug perturbation
Measurement: gene expression by RNA-seq

Increased expression (100):
- FNDC3B (fibronectin type III domain containing 3B)
- C3 (complement C3)
- FN1 (fibronectin 1)
- SPTBN1 (spectrin beta, non-erythrocytic 1)
- LRMDA (leucine rich melanocyte differentiation associated)
- MDM2 (MDM2 proto-oncogene)
- ERRFI1 (ERBB receptor feedback inhibitor 1)
- AFDN (afadin, adherens junction formation factor)
- SAMD4A (sterile alpha motif domain containing 4A)
- RALGAPA2 (Ral GTPase activating protein catalytic subunit alpha 2)
- APOB (apolipoprotein B)
- DSPP (dentin sialophosphoprotein)
- ROBO1 (roundabout guidance receptor 1)
- ELL2 (elongation factor for RNA polymerase II 2)
- PEG3 (paternally expressed 3)
- HIVEP2 (HIVEP zinc finger 2)
- EEF2 (eukaryotic translation elongation factor 2)
- SOD2 (superoxide dismutase 2)
- SDC4 (syndecan 4)
- GBE1 (1,4-alpha-glucan branching enzyme 1)
- A2M (alpha-2-macroglobulin)
- DTNA (dystrobrevin alpha)
- SVIL (supervillin)
- PHF3 (PHD finger protein 3)
- NEDD4L (NEDD4 like E3 ubiquitin protein ligase)
- GPAM (glycerol-3-phosphate acyltransferase, mitochondrial)
- CAMTA1 (calmodulin binding transcription activator 1)
- MAP4K4 (mitogen-activated protein kinase kinase kinase kinase 4)
- KIF1B (kinesin family member 1B)
- DSCAM (DS cell adhesion molecule)
- PTK2 (protein tyrosine kinase 2)
- ANXA5 (annexin A5)
- PTPN12 (protein tyrosine phosphatase non-receptor type 12)
- ICAM1 (intercellular adhesion molecule 1)
- ANKRD10 (ankyrin repeat domain 10)
- WDFY2 (WD repeat and FYVE domain containing 2)
- IGF2R (insulin like growth factor 2 receptor)
- MYH9 (myosin heavy chain 9)
- VPS54 (VPS54 subunit of GARP complex)
- RBM39 (RNA binding motif protein 39)
- MAN1A1 (mannosidase alpha class 1A member 1)
- ATXN1 (ataxin 1)
- EPB41L2 (erythrocyte membrane protein band 4.1 like 2)
- TNS1 (tensin 1)
- AGAP1 (ArfGAP with GTPase domain, ankyrin repeat and PH domain 1)
- PUM2 (pumilio RNA binding family member 2)
- DENND1A (DENN domain containing 1A)
- ZFAND3 (zinc finger AN1-type containing 3)
- ITPR2 (inositol 1,4,5-trisphosphate receptor type 2)
- TNFAIP3 (TNF alpha induced protein 3)
- EPS8 (EGFR pathway substrate 8, signaling adaptor)
- CRLS1 (cardiolipin synthase 1)
- SMAD3 (SMAD family member 3)
- NKD1 (NKD inhibitor of Wnt signaling pathway 1)
- MALT1 (MALT1 paracaspase)
- NFATC2 (nuclear factor of activated T cells 2)
- MYO1B (myosin IB)
- EEF1A1 (eukaryotic translation elongation factor 1 alpha 1)
- SNTB1 (syntrophin beta 1)
- PSME4 (proteasome activator subunit 4)
- ZMIZ1 (zinc finger MIZ-type containing 1)
- HELZ (helicase with zinc finger)
- ACSL4 (acyl-CoA synthetase long chain family member 4)
- IGF2BP2 (insulin like growth factor 2 mRNA binding protein 2)
- SESTD1 (SEC14 and spectrin domain containing 1)
- RSRC2 (arginine and serine rich coiled-coil 2)
- TRIO (trio Rho guanine nucleotide exchange factor)
- ANO6 (anoctamin 6)
- TBC1D8 (TBC1 domain family member 8)
- RERE (arginine-glutamic acid dipeptide repeats)
- MATR3 (matrin 3)
- CNOT1 (CCR4-NOT transcription complex subunit 1)
- INSIG2 (insulin induced gene 2)
- CTNNA1 (catenin alpha 1)
- BTAF1 (B-TFIID TATA-box binding protein associated factor 1)
- USP6NL (USP6 N-terminal like)
- DOCK4 (dedicator of cytokinesis 4)
- ASAP2 (ArfGAP with SH3 domain, ankyrin repeat and PH domain 2)
- KIZ (kizuna centrosomal protein)
- FAT1 (FAT atypical cadherin 1)
- NCKAP1 (NCK associated protein 1)
- MACF1 (microtubule actin crosslinking factor 1)
- USP34 (ubiquitin specific peptidase 34)
- TGFBI (transforming growth factor beta induced)
- GMDS (GDP-mannose 4,6-dehydratase)
- ABTB2 (ankyrin repeat and BTB domain containing 2)
- LRRC1 (leucine rich repeat containing 1)
- ARHGEF12 (Rho guanine nucleotide exchange factor 12)
- SLC6A14 (solute carrier family 6 member 14)
- TBCK (TBC1 domain containing kinase)
- HNRNPM (heterogeneous nuclear ribonucleoprotein M)
- CFB (complement factor B)
- MED13L (mediator complex subunit 13L)
- PCNX1 (pecanex 1)
- PTPRM (protein tyrosine phosphatase receptor type M)
- WAC (WW domain containing adaptor with coiled-coil)
- CCNL1 (cyclin L1)
- PCCA (propionyl-CoA carboxylase subunit alpha)
- DIAPH1 (diaphanous related formin 1)
- SORL1 (sortilin related receptor 1)

Decreased expression (100):
IGF2 MT2A SERPINA1 RPS6 RPL37A RPS12 GAPDH APOA2 TPT1 FTL RPL11 TIMP1 RPLP1 RPS8 RPS19 SERPINA3 TMSB10 RPL34 RPL35A IGFBP1 RPL23 RPS3 RPL12 RPL26 AKAP12
RPL9 PTMA RACK1 RPS27A APOA1 ENO1 RPS13 RPL31 RPS29 RPS24 AHSG RPLP0 RPS14 APOE RPS17 S100A9 RPLP2 FBF1 RPL19 RPS21 TM4SF1 RPL36 B2M MARCKS RPL5
RPL10A RPL32 RPL38 RPL37 RPL28 RPL13A RPS27 RPL18 RPS5 RPL27 RPS16 RPS23 EIF1 RRBP1 ISG15 RPS25 ACTG1 ATP5F1E AMBP GPC3 RPL30 HMGA1 EHBP1 CST3 SLC38A2
RPL35 RPS10 BPIFB2 IFITM1 COX4I1 RPL8 IFITM3 RPL17-C18orf32 GDF15 ETFB RPL7 RPL7A PKM RPL27A CPE PSMA7 SCD PLIN2 GNAS APOC1 IFI6 ARL6IP1 SLC2A3 TF TOMM20
